# CPC010 A549 6H-BRD-K53932786-10.0

Organism: Homo sapiens
Source: Enrichr library LINCS L1000 Chem Pert
Set type: genes differentially expressed after treatment with a drug or compound
Resource: https://clue.io/

Up-regulated or higher (105):
TMT1A ITGB3 ATP2B3 BTF3P11 PRKAG2 CHD8 ZKSCAN5 EN1 PMP22 JPT2 HOXA1 AQP1 XIST DPYSL3 BAP1 CARMIL1 ZNF862 LIPA NRG1 RARB KHDRBS3 HBS1L P4HTM CPNE3 CCKBR
LAP3 APOOL NR0B2 UBE2C PAIP1 HOMER2 NR2F6 CACNG4 CA4 LAMB4 CD44 UBQLN2 AURKA ALDOB ARHGAP35 SEC22B CEP76 HDAC6 GPC1 GAPDH TMX1 DICER1 GCFC2 PKIG DRD1
PAGR1 CALCB C11orf71 ZNF821 DNAAF2 TRIM13 NABP1 DYNLT3 ADCY2 TM4SF1 ACTL7A ST6GAL1 CD47 MVB12B RPA3 BCLAF1 NR0B1 CCDC59 FBXL12 APOE ZNF148 ATP2B1 UTP14A PPP1CA GPR22
REEP5 IGHM PNLIPRP2 PRCP EPS8 CACNG5 NPBWR2 CTBP2 EGFR CCL25 NOS3 DLEC1 HCG4B PMPCA ZNF83 LGI1 SMAD3 SQOR ST3GAL6 LRPAP1 AP2S1 HNF4G ADCYAP1 SLC26A1 DTL
SYNE2 PLAAT1 PSMB5 HEMK1 CMPK1

Down-regulated or lower (99):
- ATXN1 (ataxin 1)
- IGHA1 (immunoglobulin heavy constant alpha 1)
- ABHD6 (abhydrolase domain containing 6, acylglycerol lipase)
- TEAD3 (TEA domain transcription factor 3)
- GRM4 (glutamate metabotropic receptor 4)
- AOAH (acyloxyacyl hydrolase)
- LDHC (lactate dehydrogenase C)
- CLIC1 (CLIC family member 1)
- ABCC3 (ATP binding cassette subfamily C member 3)
- APOL5 (apolipoprotein L5)
- FAM222B (family with sequence similarity 222 member B)
- CDC42BPA (CDC42 binding protein kinase alpha)
- EDN1 (endothelin 1)
- CHPF2 (chondroitin polymerizing factor 2)
- ATP5MJ (ATP synthase membrane subunit j)
- FDFT1 (farnesyl-diphosphate farnesyltransferase 1)
- EFNB1 (ephrin B1)
- COPB2 (coat protein complex I subunit beta 2)
- TP53BP1 (tumor protein p53 binding protein 1)
- CSNK2A1 (casein kinase 2 alpha 1)
- GYG2 (glycogenin 2)
- HDHD5 (haloacid dehalogenase like hydrolase domain containing 5)
- G3BP1 (G3BP stress granule assembly factor 1)
- MAP3K12 (mitogen-activated protein kinase kinase kinase 12)
- DIMT1 (DIM1 rRNA methyltransferase and ribosome maturation factor)
- RENBP (renin binding protein)
- FAHD2A (fumarylacetoacetate hydrolase domain containing 2A)
- CLOCK (clock circadian regulator)
- HTR5A (5-hydroxytryptamine receptor 5A)
- ADAMTS2 (ADAM metallopeptidase with thrombospondin type 1 motif 2)
- GPRASP3 (G protein-coupled receptor associated sorting protein family member 3)
- APMAP (adipocyte plasma membrane associated protein)
- PRL (prolactin)
- HSD17B12 (hydroxysteroid 17-beta dehydrogenase 12)
- CD8A (CD8 subunit alpha)
- IDH3G (isocitrate dehydrogenase (NAD(+)) 3 non-catalytic subunit gamma)
- HSP90AA1 (heat shock protein 90 alpha family class A member 1)
- HNRNPH2 (heterogeneous nuclear ribonucleoprotein H2)
- TMEM230 (transmembrane protein 230)
- CLEC7A (C-type lectin domain containing 7A)
- CHEK2 (checkpoint kinase 2)
- EDF1 (endothelial differentiation related factor 1)
- DPH2 (diphthamide biosynthesis 2)
- CNPPD1 (cyclin Pas1/PHO80 domain containing 1)
- DUSP1 (dual specificity phosphatase 1)
- MRPL15 (mitochondrial ribosomal protein L15)
- EGFR (epidermal growth factor receptor)
- GPR18 (G protein-coupled receptor 18)
- RBM34 (RNA binding motif protein 34)
- LDLRAP1 (low density lipoprotein receptor adaptor protein 1)
- ATG12 (autophagy related 12)
- HCRTR2 (hypocretin receptor 2)
- HDLBP (high density lipoprotein binding protein)
- DUSP4 (dual specificity phosphatase 4)
- GGA2 (golgi associated, gamma adaptin ear containing, ARF binding protein 2)
- CD86 (CD86 molecule)
- ZNHIT3 (zinc finger HIT-type containing 3)
- MKNK1 (MAPK interacting serine/threonine kinase 1)
- ZNF79 (zinc finger protein 79)
- ASB4 (ankyrin repeat and SOCS box containing 4)
- BPTF (bromodomain PHD finger transcription factor)
- ALPG (alkaline phosphatase, germ cell)
- ETV5 (ETS variant transcription factor 5)
- IREB2 (iron responsive element binding protein 2)
- API5 (apoptosis inhibitor 5)
- ACVR1B (activin A receptor type 1B)
- APC (APC regulator of Wnt signaling pathway)
- BRF1 (BRF1 general transcription factor IIIB subunit)
- PMAIP1 (phorbol-12-myristate-13-acetate-induced protein 1)
- FUT9 (fucosyltransferase 9)
- CLN5 (CLN5 lysosomal BMP synthase)
- TOR4A (torsin family 4 member A)
- ZNF783 (zinc finger protein 783)
- PHGDH (phosphoglycerate dehydrogenase)
- HLA-DRA (major histocompatibility complex, class II, DR alpha)
- CASK (calcium/calmodulin dependent serine protein kinase)
- EIF2B3 (eukaryotic translation initiation factor 2B subunit gamma)
- UBXN4 (UBX domain protein 4)
- AAK1 (AP2 associated kinase 1)
- AK2 (adenylate kinase 2)
- ALPK1 (alpha kinase 1)
- PAPPA2 (pappalysin 2)
- CSNK1A1 (casein kinase 1 alpha 1)
- ACVR2A (activin A receptor type 2A)
- C11orf58 (chromosome 11 open reading frame 58)
- BBS4 (Bardet-Biedl syndrome 4)
- CACNB1 (calcium voltage-gated channel auxiliary subunit beta 1)
- TMCO1 (transmembrane and coiled-coil domains 1)
- HMBS (hydroxymethylbilane synthase)
- ZNHIT6 (zinc finger HIT-type containing 6)
- RAC2 (Rac family small GTPase 2)
- GABRP (gamma-aminobutyric acid type A receptor subunit pi)
- PNOC (prepronociceptin)
- RALBP1 (ralA binding protein 1)
- ZNF787 (zinc finger protein 787)
- ZNHIT2 (zinc finger HIT-type containing 2)
- PIK3R4 (phosphoinositide-3-kinase regulatory subunit 4)
- TMEM161A (transmembrane protein 161A)
- CRP (C-reactive protein)
